Organism: Homo sapiens
Source: Harmonizome dataset LINCS L1000 CMAP Chemical Perturbation Consensus Signatures
Set type: small molecule perturbation
Association: gene-small molecule associations by differential expression of gene following small molecule perturbation
Measurement: gene expression by L1000 assay

Increased expression (44):
ICAM1, FASTKD5, USP13, PLAAT1, RPA3, ISG20L2, MCM3, ICAM4, MYH6, CPM, GYG2, ZNF473, NFKBIB, TRPM1, ZNF232, TNFRSF21, EDNRA, FRZB, RPP38, ZNF695, LRRC20, RNF144A, ZNF593, NDNF, YOD1,
CCNJ, CCL15, NBL1, SLC25A12, TNFSF13B, CCL4, RNASE1, STEEP1, RCL1, CASP10, POLR1F, HPSE, ZFP37, HOOK1, PRR5L, TFAM, KIF17, FLAD1, HGS

Decreased expression (42):
- SCRN1 (secernin 1)
- ABHD4 (abhydrolase domain containing 4, N-acyl phospholipase B)
- PLEKHJ1 (pleckstrin homology domain containing J1)
- CDC25B (cell division cycle 25B)
- CLCN6 (Cl-/H+ antiporter 6)
- ALCAM (activated leukocyte cell adhesion molecule)
- CD33 (CD33 molecule)
- CA12 (carbonic anhydrase 12)
- TFF1 (trefoil factor 1)
- CNTNAP1 (contactin associated protein 1)
- SLC5A5 (solute carrier family 5 member 5)
- BMAL1 (basic helix-loop-helix ARNT like 1)
- CALML3 (calmodulin like 3)
- ZDHHC17 (zDHHC palmitoyltransferase 17)
- SLC2A10 (solute carrier family 2 member 10)
- PSME1 (proteasome activator subunit 1)
- ARHGAP24 (Rho GTPase activating protein 24)
- TFF3 (trefoil factor 3)
- PPP3CA (protein phosphatase 3 catalytic subunit alpha)
- CNPY3 (canopy FGF signaling regulator 3)
- PSG5 (pregnancy specific beta-1-glycoprotein 5)
- ZFHX4 (zinc finger homeobox 4)
- CCT8 (chaperonin containing TCP1 subunit 8)
- ADM (adrenomedullin)
- CTIF (cap binding complex dependent translation initiation factor)
- MANBA (mannosidase beta)
- HSPB1 (heat shock protein family B (small) member 1)
- PPT2 (palmitoyl-protein thioesterase 2)
- DAB2 (DAB adaptor protein 2)
- ADAM20 (ADAM metallopeptidase domain 20)
- MEOX2 (mesenchyme homeobox 2)
- NSUN5P1 (NSUN5 pseudogene 1)
- CST4 (cystatin S)
- MYOF (myoferlin)
- PAQR6 (progestin and adipoQ receptor family member 6)
- CASP2 (caspase 2)
- PSG4 (pregnancy specific beta-1-glycoprotein 4)
- DCSTAMP (dendrocyte expressed seven transmembrane protein)
- DEFA6 (defensin alpha 6)
- CD1B (CD1b molecule)
- EIF3E (eukaryotic translation initiation factor 3 subunit E)
- SDR39U1 (short chain dehydrogenase/reductase family 39U member 1)

Gene list: BRD-K85580817
